Gene list: CPC007 A375 24H-BRD-K22546959-10.0
Species: Homo sapiens
Database: Enrichr library LINCS L1000 Chem Pert
Set type: genes differentially expressed after treatment with a drug or compound
Resource: https://clue.io/

Up-regulated or higher (55):
- AKAP13 (A-kinase anchoring protein 13)
- TBC1D1 (TBC1 domain family member 1)
- DBH (dopamine beta-hydroxylase)
- CALY (calcyon neuron specific vesicular protein)
- DKFZP434A062 (uncharacterized LOC26102)
- ZNF83 (zinc finger protein 83)
- CNOT4 (CCR4-NOT transcription complex subunit 4)
- TCERG1 (transcription elongation regulator 1)
- CD7 (CD7 molecule)
- SLC27A3 (solute carrier family 27 member 3)
- ATP2B3 (ATPase plasma membrane Ca2+ transporting 3)
- DR1 (down-regulator of transcription 1)
- APOE (apolipoprotein E)
- B9D2 (B9 domain containing 2)
- DGCR6L (DiGeorge syndrome critical region gene 6 like)
- MTMR7 (myotubularin related protein 7)
- CFLAR (CASP8 and FADD like apoptosis regulator)
- CCDC177 (coiled-coil domain containing 177)
- DEFB1 (defensin beta 1)
- BTF3P11 (basic transcription factor 3 pseudogene 11)
- ODR4 (odr-4 GPCR localization factor homolog)
- YME1L1 (YME1 like 1 ATPase)
- KCNK5 (potassium two pore domain channel subfamily K member 5)
- FOXL1 (forkhead box L1)
- ARID4B (AT-rich interaction domain 4B)
- CEP83 (centrosomal protein 83)
- GNAT3 (G protein subunit alpha transducin 3)
- GYS1 (glycogen synthase 1)
- P4HA2 (prolyl 4-hydroxylase subunit alpha 2)
- INTS9 (integrator complex subunit 9)
- UBQLN2 (ubiquilin 2)
- NR1H2 (nuclear receptor subfamily 1 group H member 2)
- FAM163A (family with sequence similarity 163 member A)
- DCAF6 (DDB1 and CUL4 associated factor 6)
- HAVCR1 (hepatitis A virus cellular receptor 1)
- GABRR2 (gamma-aminobutyric acid type A receptor subunit rho2)
- IGHM (immunoglobulin heavy constant mu)
- EI24 (EI24 autophagy associated transmembrane protein)
- ALDH1L1 (aldehyde dehydrogenase 1 family member L1)
- CCHCR1 (coiled-coil alpha-helical rod protein 1)
- DDX28 (DEAD-box helicase 28)
- ELOVL6 (ELOVL fatty acid elongase 6)
- MAP2K2 (mitogen-activated protein kinase kinase 2)
- CASP1 (caspase 1)
- DDB2 (damage specific DNA binding protein 2)
- GNL3L (G protein nucleolar 3 like)
- ADCY2 (adenylate cyclase 2)
- GP2 (glycoprotein 2)
- KDM3A (lysine demethylase 3A)
- CA3 (carbonic anhydrase 3)
- MAP3K7 (mitogen-activated protein kinase kinase kinase 7)
- NCR3 (natural cytotoxicity triggering receptor 3)
- FOXC2 (forkhead box C2)
- AFF1 (ALF transcription elongation factor 1)
- CPNE3 (copine 3)

Down-regulated or lower (30):
CCNC, TIMM9, GUCY2C, SLC1A4, COL10A1, MAP4K5, CHML, DHRS2, H3C8, BAD, ETHE1, RNH1, CDKN2C, MTHFD2, CDT1, CLDN11, HTR2C, PCM1, FAM162A, FAM184A, SLC37A4, PPP2R5A, CSGALNACT2, ZSWIM1, SOX11,
AK2, LINC00574, ADAMTS2, GNAS, FLT1
